CPC015 MCF7 6H-brompheniramine maleate-10.0
Homo sapiens, Enrichr library LINCS L1000 Chem Pert

Set type: genes differentially expressed after treatment with a drug or compound
Resource: https://clue.io/

Up-regulated or higher (14):
- ACAP1 (ArfGAP with coiled-coil, ankyrin repeat and PH domains 1)
- ARL4C (ARF like GTPase 4C)
- ASGR2 (asialoglycoprotein receptor 2)
- BAZ2A (bromodomain adjacent to zinc finger domain 2A)
- C5 (complement C5)
- CFAP298 (cilia and flagella associated protein 298)
- CYB5R4 (cytochrome b5 reductase 4)
- DNTTIP2 (deoxynucleotidyltransferase terminal interacting protein 2)
- FMO2 (flavin containing dimethylaniline monoxygenase 2)
- GULP1 (GULP PTB domain containing engulfment adaptor 1)
- HNRNPH2 (heterogeneous nuclear ribonucleoprotein H2)
- ITGB5 (integrin subunit beta 5)
- ZNF821 (zinc finger protein 821)
- ZNF83 (zinc finger protein 83)

Down-regulated or lower (33):
ALOX5AP, BEX4, CEP68, CLU, COPS8, DCAF11, DTNA, ENSA, GFAP, HAVCR1, HTR3A, IDH3A, IFNA14, KCNJ12, KCNMA1, L1CAM, MIA2, MYCBP2, NRSN2, NRTN, NTRK2, P2RY14, P2RY2, PPP6R1, RBCK1,
SHTN1, SLC27A3, SMC3, SYNRG, TALDO1, TANC2, TES, TLE6
